Organism: Homo sapiens
Source: Enrichr library LINCS L1000 Chem Pert
Set type: genes differentially expressed after treatment with a drug or compound
Resource: https://clue.io/

Up-regulated or higher (16):
- ZNF862 (zinc finger protein 862)
- BRCA2 (BRCA2 DNA repair associated)
- ADGRE5 (adhesion G protein-coupled receptor E5)
- CBFA2T2 (CBFA2/RUNX1 partner transcriptional co-repressor 2)
- AICDA (activation induced cytidine deaminase)
- APOC4 (apolipoprotein C4)
- CDC14A (cell division cycle 14A)
- CHIC2 (cysteine rich hydrophobic domain 2)
- FHL2 (four and a half LIM domains 2)
- ASGR2 (asialoglycoprotein receptor 2)
- PPP1R17 (protein phosphatase 1 regulatory subunit 17)
- ADD3 (adducin 3)
- ZNF821 (zinc finger protein 821)
- ICAM1 (intercellular adhesion molecule 1)
- DSC3 (desmocollin 3)
- GP9 (glycoprotein IX platelet)

Down-regulated or lower (35):
- APMAP (adipocyte plasma membrane associated protein)
- ATP2B2 (ATPase plasma membrane Ca2+ transporting 2)
- BCL6 (BCL6 transcription repressor)
- BMAL1 (basic helix-loop-helix ARNT like 1)
- CDC14B (cell division cycle 14B)
- CLCNKB (chloride voltage-gated channel Kb)
- DENND3 (DENN domain containing 3)
- DNAH17 (dynein axonemal heavy chain 17)
- DNMT1 (DNA methyltransferase 1)
- DTNA (dystrobrevin alpha)
- DVL1 (dishevelled segment polarity protein 1)
- EPS15 (epidermal growth factor receptor pathway substrate 15)
- ESR1 (estrogen receptor 1)
- ETF1 (eukaryotic translation termination factor 1)
- GBE1 (1,4-alpha-glucan branching enzyme 1)
- GNPAT (glyceronephosphate O-acyltransferase)
- HAVCR1 (hepatitis A virus cellular receptor 1)
- ITCH (itchy E3 ubiquitin protein ligase)
- ITGA2B (integrin subunit alpha 2b)
- ITGB3 (integrin subunit beta 3)
- ITSN1 (intersectin 1)
- KCND3 (potassium voltage-gated channel subfamily D member 3)
- KPNA6 (karyopherin subunit alpha 6)
- LHCGR (luteinizing hormone/choriogonadotropin receptor)
- LMF2 (lipase maturation factor 2)
- MTCL1 (microtubule crosslinking factor 1)
- PLP1 (proteolipid protein 1)
- PLS3 (plastin 3)
- PODNL1 (podocan like 1)
- RFPL2 (ret finger protein like 2)
- RFX1 (regulatory factor X1)
- SFRP1 (secreted frizzled related protein 1)
- SLC30A10 (solute carrier family 30 member 10)
- SNX11 (sorting nexin 11)
- TCF7 (transcription factor 7)

Set: CPC014 SKB 24H-BRD-K05593511-10.0
